Organism: Homo sapiens
Source: Harmonizome dataset LINCS L1000 CMAP Chemical Perturbation Consensus Signatures
Set type: small molecule perturbation
Association: gene-small molecule associations by differential expression of gene following small molecule perturbation
Measurement: gene expression by L1000 assay

Increased expression (205):
APCS ADH1B STK10 KNG1 RGS14 UPB1 APOC3 CDO1 CPN2 F9 HP SERPINC1 CPB2 CFHR5 ABCA6 HPR AGXT AADAC SH3PXD2A FAT4 VTN F12 C8G PLG CYP4F2
SERPINA10 SLC10A1 TTR BAAT SLC19A3 SEM1 GFOD1 PKD2L1 IBA57 CETN3 SOCS2 DKK2 AMBP C8B ITIH1 OASL APOA1 SLC38A4 SNX7 RARA C8A CALD1 SREK1IP1 F11 SPON1
TNFRSF8 PROC CFHR2 CYP2D7 ZMAT3 FKTN ORM1 EIF2S1 SULT2A1 HPX GGH ACAA2 AFM HSD11B1 THBS1 MBL2 MOB1A AOPEP MFAP4 AKAP11 EPYC FLRT2 NEK3 TIMM17A SLC25A32
NTAQ1 RB1 F2 GPR153 FGL1 TM2D3 COL5A1 RDH14 MRPS31 ARTN HAO1 F2R SEC23A HSD17B6 F2RL1 ELOC AQP9 SPIN1 CYP27A1 ABCB4 CDSN FKBP3 AGPAT2 CNIH4 C6
PPP1R16B HPD AP3S1 KLK7 SLC22A7 IL36RN RARRES2 ATP10B UBE2D2 HOXA4 TTPA TDO2 PTMS SLC17A4 GCNT4 TTPAL PAGE4 MTR ALDH1B1 OR2H1 FGB NRG1 ALG5 TFR2 PDGFB
REEP1 PSORS1C2 ADH5 MCC NDUFA8 PON1 UFM1 HIGD1A ACOT8 DBF4B ALAS1 ZC3H13 AOX1 COL10A1 UBQLN4 PRR15L CES1 DUSP11 GLT8D2 ANGPTL8 PDE6A PKIA ZC2HC1A UGT2B4 DDN
TGIF2 CDH11 PCK1 NBEAL2 HCG9 ARG1 TFAP2A SNRPB2 TMEM14A EPO C7 OR10H1 CALHM2 GET3 SPIDR KHDRBS2 MFAP2 PBK PLPPR4 ALPP FBLN5 PDE6G RBFOX1 SCN8A GSTA1
OXT RARG ABCB11 KCNQ2 SLC13A4 FRMPD1 KPLCE MST1 FILIP1L TRIM5 GRP ITIH3 SST RPL26L1 CRHBP TGM5 TSHZ2 NHLH2 DGCR6L H2AZ2 LSP1 PAX5 FKBP14 ELAC2 GBX2
APOH PRRX1 EXTL3 ITSN1 ANKRD53

Decreased expression (143):
PYCR1, PICALM, HLA-DMA, OGFOD2, CSN1S1, KYNU, RBM47, ZNF280A, SOAT1, MFSD1, BTRC, P3H2, TNFSF13, CFAP45, DNAI7, THADA, HIF1A, MLYCD, MTCH1, PLCH1, POFUT2, S100A6, GCNT2, LAMA1, BCAN,
SLC25A36, VPS50, PGAP3, KLRB1, OGFRL1, FARP1, PLAUR, NELFA, LDOC1, SLC35A2, ATP6V1F, DNMT1, GNAT3, DDX43, ZNF253, NMT1, PIERCE1, QSOX1, SPHK2, PITPNC1, TMEM147, KCNJ16, ZKSCAN5, IL10RA, LRP2BP,
BSCL2, MCM9, ACO1, WWOX, IFT56, AKR1B1, FIG4, ACTR3B, ARHGEF7, EGF, CASP9, GRIA2, ARMCX2, TOR3A, TGFA, SELPLG, SPINT2, VCX2, APBA2, BTN3A2, CARD9, CCPG1, FOXO3, VPS35L, LMF1,
SLC20A2, P2RY13, PHKA1, CLCA4, CSTF2, COX8A, SNU13, PLPP3, GALC, COPZ1, ARHGAP22, FUT9, LTF, STX4, ARHGEF2, ACACA, LDHB, SERPINB6, HLA-DRB6, DNAI4, DRC9, MLF1, CFAP43, ZBBX, GPR183,
LIMCH1, IFT122, TMEM231, AHCTF1, TEX41, SOCS6, DTNA, TMEM255A, HLA-DQA1, ASTN1, CFAP44, PPP1R9A, MLPH, G6PD, GPR18, UST, CROCCP2, ALOX5, S100A11, PACRG, ITK, RRN3, JAK2, SCPEP1, NALF2,
TESMIN, CDC16, KYAT1, UPF3A, FAM114A1, RIPK2, ANKRD13C-DT, CLEC4A, POLR2A, M6PR, GLB1L2, MOCOS, DNAI2, STARD3, AP1M2, NMB, ZSCAN18, SORBS2

Gene list: BRD-K74870161
